Gene list: LJP006 HS578T 24H-QL-XII-47-3.33
Species: Homo sapiens
Database: Enrichr library LINCS L1000 Chem Pert
Set type: genes differentially expressed after treatment with a drug or compound
Resource: https://clue.io/

Up-regulated or higher (113):
ABL1 ADGRE5 ANKRD28 AP3S2 AREG ATF3 ATF5 BIRC2 BIRC3 BTG1 CA12 CA2 CCND1 CD44 CDK6 CEBPZ CHMP4A CLGN COL6A1 CSGALNACT1 DKK1 DPH2 EGFR EIF2S1 EMP1
EPB41L4B EZR FBXO28 FGF13 FNTA FOSB FOSL1 FXYD6 FZD7 GABRP GADD45A GOLGA8A GOLGA8H GPM6B GSTZ1 GZMA H3-3B HACD3 HDAC9 HLA-DQA1 HLA-DQB1 HMOX1 IL11 IL1B IL24
ITGA6 KLF4 KLF6 KLF7 KRT14 KRT17 KRT5 KRT6B KYNU LGALS3 MAMLD1 MGLL MMP3 MMP7 MOK MT1E MT1F MT1G MT1H MYBL1 MYC NBPF10 NKG7 NOP16 NRG1
NT5E OLFML2A OSBPL3 PDE4B PDGFA PFKP PHLDA1 PPP4R3A PROM1 PTGER3 PTGES PTPRZ1 RASGRP1 RBM34 RCAN1 RELB RIOK3 RRAS2 RSL1D1 S100A7 S100A8 SAMD4A SERPINB2 SERPINE1 SMAD3
SPON2 TBX2 TFPI2 TGFA TIPRL TMEM158 TMPRSS3 TNFRSF10B TNFRSF12A TUBB2A VAV3 XIST ZMYND11

Down-regulated or lower (175):
ABCA8, ACAT2, ACSL3, ADAM12, AEBP1, AKR1C3, ALDH1A1, ALDH3A2, ALOX5, ANOS1, AQP3, AQP4, ASCL1, ASNS, ATP1B1, B3GNT1, BASP1, BCAT1, BEX1, BEX3, BGN, BNIP3, C1QTNF3, CAT, CBS,
CCNA2, CEACAM5, CEACAM6, CEMIP2, CETN2, CFH, CFI, CHAC1, CHGB, CHST15, CKAP4, CLDN18, CNN3, COL11A1, COL5A2, CPB1, CRLF1, CST3, CTSZ, CYB5A, CYP51A1, DAG1, DAPK1, DDIT4, DEPTOR,
DHCR24, DHCR7, DNAJC12, DPYSL3, EDEM1, EIF4EBP1, EMP2, EPRS1, ERG28, FABP4, FADS1, FADS2, FAM13A, FASN, FBLN1, FDFT1, FDPS, FKBP14, FRY, G6PD, GALNT1, GALNT12, GLRX, GUSBP3, HCLS1,
HEG1, HMG20B, HMGCR, HMGCS1, HS3ST1, HSPB8, IDH1, IDI1, INSIG1, ISYNA1, ITGBL1, KCNK3, KDELR3, KRT18, LDLR, LGALS3BP, LIG1, LIPA, LOXL1, LSS, LTA4H, LYZ, MAGED1, MALL, MANSC1,
MAP7, MCAM, ME1, MFAP2, MGP, MLLT11, MSMO1, MTHFD2, MTUS1, MYH10, NDNF, NKX2-1, NME4, NMU, NNMT, NNT, NPR3, NSDHL, NUCB2, NYNRIN, OAT, OBSL1, OLFML3, OLR1, PCK2,
PDGFRL, PDIA4, PDIA5, PDIA6, PDLIM1, PEG10, PGC, PGD, PHGDH, PIEZO2, PIR, PON2, POSTN, PPP1R3C, PRKACA, PYCR1, QPRT, RAB11FIP1, RGS1, RRM2, S100P, SC5D, SCD, SEC24D, SEL1L3,
SFTPA2, SFTPB, SFTPC, SKP2, SLC16A4, SLC2A3, SLC7A11, SQLE, ST3GAL5, ST6GALNAC5, STMN1, TARS1, TCIM, THBS2, TKT, TMEM14A, TMEM97, TNNC1, TNNT1, TPD52, TPD52L1, TSPAN12, TSPAN13, VCAN, ZNF652
